BRD-K49669041_BX-912_HS578T_24_h_10_um
Homo sapiens, Harmonizome dataset LINCS L1000 CMAP Signatures of Differentially Expressed Genes for Small Molecules

Set type: small molecule perturbation
Association: gene-small molecule associations by differential expression of gene following small molecule perturbation
Measurement: gene expression by L1000 assay

Increased expression (110):
- DDIT4 (DNA damage inducible transcript 4)
- DAZAP2 (DAZ associated protein 2)
- ALDH5A1 (aldehyde dehydrogenase 5 family member A1)
- PRNP (prion protein (Kanno blood group))
- RBM47 (RNA binding motif protein 47)
- MOB1A (MOB kinase activator 1A)
- MCTP1 (multiple C2 and transmembrane domain containing 1)
- LSP1 (lymphocyte specific protein 1)
- NXT2 (nuclear transport factor 2 like export factor 2)
- IGHM (immunoglobulin heavy constant mu)
- SMIM7 (small integral membrane protein 7)
- QKI (QKI, KH domain containing RNA binding)
- A2M (alpha-2-macroglobulin)
- HOXC6 (homeobox C6)
- SEMA4C (semaphorin 4C)
- CTSZ (cathepsin Z)
- TNS1 (tensin 1)
- LPAR6 (lysophosphatidic acid receptor 6)
- H2BC12 (H2B clustered histone 12)
- C1orf115 (chromosome 1 open reading frame 115)
- MAP1LC3B (microtubule associated protein 1 light chain 3 beta)
- CSGALNACT1 (chondroitin sulfate N-acetylgalactosaminyltransferase 1)
- CPB1 (carboxypeptidase B1)
- HBB (hemoglobin subunit beta)
- KRT14 (keratin 14)
- CXCL14 (C-X-C motif chemokine ligand 14)
- CLU (clusterin)
- C6orf62 (chromosome 6 open reading frame 62)
- TGFBR3 (transforming growth factor beta receptor 3)
- AURKA (aurora kinase A)
- SFN (stratifin)
- SYNE3 (spectrin repeat containing nuclear envelope family member 3)
- IGFBP5 (insulin like growth factor binding protein 5)
- PBX1 (PBX homeobox 1)
- ARL6IP1 (ARL6 interacting reticulophagy regulator 1)
- LHX2 (LIM homeobox 2)
- APOD (apolipoprotein D)
- ADD3 (adducin 3)
- AUTS2 (activator of transcription and developmental regulator AUTS2)
- TNIP1 (TNFAIP3 interacting protein 1)
- FLNB (filamin B)
- TXNIP (thioredoxin interacting protein)
- USP3 (ubiquitin specific peptidase 3)
- TSC22D3 (TSC22 domain family member 3)
- FLI1 (Fli-1 proto-oncogene, ETS transcription factor)
- F11R (F11 receptor)
- MMP9 (matrix metallopeptidase 9)
- PLP1 (proteolipid protein 1)
- RAB11FIP1 (RAB11 family interacting protein 1)
- RPL31 (ribosomal protein L31)
- FBXW11 (F-box and WD repeat domain containing 11)
- GPM6B (glycoprotein M6B)
- BNIP3L (BCL2 interacting protein 3 like)
- FOXC1 (forkhead box C1)
- HES1 (hes family bHLH transcription factor 1)
- EIF2S3 (eukaryotic translation initiation factor 2 subunit gamma)
- SULT1A1 (sulfotransferase family 1A member 1)
- ACOT9 (acyl-CoA thioesterase 9)
- PRR7 (proline rich 7, synaptic)
- MPZL1 (myelin protein zero like 1)
- MMD (monocyte to macrophage differentiation associated)
- HSPA1A (heat shock protein family A (Hsp70) member 1A)
- RHOF (ras homolog family member F, filopodia associated)
- NEK2 (NIMA related kinase 2)
- SELENBP1 (selenium binding protein 1)
- GABARAPL2 (GABA type A receptor associated protein like 2)
- ADA (adenosine deaminase)
- NDRG1 (N-myc downstream regulated 1)
- GPRC5B (G protein-coupled receptor class C group 5 member B)
- PLK1 (polo like kinase 1)
- NDC80 (NDC80 kinetochore complex component)
- SLC25A36 (solute carrier family 25 member 36)
- LAPTM5 (lysosomal protein transmembrane 5)
- SCGB2A2 (secretoglobin family 2A member 2)
- TMT1A (thiol methyltransferase 1A)
- KRT23 (keratin 23)
- CHEK2 (checkpoint kinase 2)
- SMAD3 (SMAD family member 3)
- ACKR3 (atypical chemokine receptor 3)
- FGFR1 (fibroblast growth factor receptor 1)
- ID2 (inhibitor of DNA binding 2)
- PI3 (peptidase inhibitor 3)
- CD9 (CD9 molecule)
- S100A7 (S100 calcium binding protein A7)
- KRT5 (keratin 5)
- LTF (lactotransferrin)
- CA12 (carbonic anhydrase 12)
- NTRK2 (neurotrophic receptor tyrosine kinase 2)
- GM2A (ganglioside GM2 activator)
- DDHD2 (DDHD domain containing 2)
- 1060P11.3
- PCBP2 (poly(rC) binding protein 2)
- MAP2K1 (mitogen-activated protein kinase kinase 1)
- S100A9 (S100 calcium binding protein A9)
- HBD (hemoglobin subunit delta)
- USP7 (ubiquitin specific peptidase 7)
- NRN1 (neuritin 1)
- SH3GLB1 (SH3 domain containing GRB2 like, endophilin B1)
- CSTA (cystatin A)
- ARL6IP5 (ARF like GTPase 6 interacting protein 5)
- REEP5 (receptor accessory protein 5)
- GPX3 (glutathione peroxidase 3)
- PLEKHB2 (pleckstrin homology domain containing B2)
- SELENOP (selenoprotein P)
- CCNB2 (cyclin B2)
- SSBP2 (single stranded DNA binding protein 2)
- CNOT8 (CCR4-NOT transcription complex subunit 8)
- CCNG2 (cyclin G2)
- DUSP22 (dual specificity phosphatase 22)
- PFKFB3 (6-phosphofructo-2-kinase/fructose-2,6-biphosphatase 3)

Decreased expression (122):
ABCC3, AHR, AKR1C2, ALCAM, ALDH1A1, AMDHD2, AMIGO2, ASCC3, BEX3, CALD1, CAV2, CCN1, CCN2, CCND1, CD55, CD69, CDC25B, CDK4, CDKN2A, CEMIP, CEMIP2, CFB, CH25H, CIRBP, CMAHP,
COA3, COA4, COL11A1, COL1A1, COL5A1, COPS6, DKK1, DLC1, DMBT1, EFEMP1, EFNB2, EMG1, ETV5, F3, FADS1, FN1, FOSL1, GBP1, GNAS, GPX2, GSTA4, HLA-DQA1, HMGA2, HMGCS1, INA,
INHBA, IPO4, IRS2, KCNJ2, LGR5, LIMCH1, LPCAT1, LSM5, LSS, MANSC1, MCM3, MCM5, MCM7, MEA1, MEG3, MET, MRPL12, MRPL57, MTHFD1, MYO1B, NDUFA3, NDUFB1, NEBL, NIPSNAP1, NNT,
NT5E, ORMDL2, PALLD, PLAAT4, PLAU, PLS3, PNKP, PNMA2, POLE2, POSTN, PSMB9, PTP4A3, RPA3, RRM1, RXYLT1, SCG5, SERPINE1, SERPINI1, SFTPB, SKIC2, SKP2, SLC25A11, SLC25A13, SLC2A6, SLC38A1,
SMYD3, SNRNP25, SPINK2, SPRY1, ST18, SUB1, SULF1, TAF10, TGM2, THBS1, THTPA, TIMM8B, TOM1L1, TOX3, TP53I3, TRIP6, UCP2, UQCR11, UQCRQ, VSNL1, WNT5A, ZWINT
